Organism: Homo sapiens
Source: Harmonizome dataset Carcinogenome Chemical Perturbation Carcinogenicity Signatures
Set type: small molecule perturbation
Association: gene-small molecule perturbation associations by differential expression of gene following small molecule perturbation
Measurement: gene expression by L1000 assay

Increased expression (7):
GNAI1, TBX2, NUCB2, CNRIP1, MMP1, ANGPT1, RALA

Decreased expression (12):
- HACD3 (3-hydroxyacyl-CoA dehydratase 3)
- VDAC1 (voltage dependent anion channel 1)
- SLC7A5 (solute carrier family 7 member 5)
- PIH1D1 (PIH1 domain containing 1)
- ADH5 (alcohol dehydrogenase 5 (class III), chi polypeptide)
- ATP6V1D (ATPase H+ transporting V1 subunit D)
- GDF15 (growth differentiation factor 15)
- VTI1B (vesicle transport through interaction with t-SNAREs 1B)
- NGRN (neugrin, neurite outgrowth associated)
- ALDH7A1 (aldehyde dehydrogenase 7 family member A1)
- WDR73 (WD repeat domain 73)
- RRAGD (Ras related GTP binding D)

Gene set: CRCGN016_MCF10A.TP53.M_24H:M18
chlorphenamine 11.09 um perturbation at 24 h in MCF10A.TP53.M (Carcinogenome)
